Organism: Homo sapiens
Source: Enrichr library LINCS L1000 CRISPR KO Consensus Sigs
Set type: genes differentially expressed after knockdown, knockout, mutation or overexpression of the named gene
Resource: https://maayanlab.cloud/sigcom-lincs/#/Download

Up-regulated or higher (244):
ABCA2, ABHD17A, ACAA2, ACTN4, ADD3, ADM, ALAS1, AMOTL2, ANGPTL4, AOC1, AP3D1, ARHGAP22, ARL4C, ARMCX2, ASS1, ATP2A3, ATP8B1, AURKB, BAMBI, BASP1, BCL7A, BLNK, BMP2, BTG1, CA12,
CALB1, CAMP, CAPG, CCN1, CCNG2, CD19, CD22, CD44, CD72, CD79A, CD79B, CD9, CDH17, CDKN2A, CEACAM7, CEACAM8, CEBPG, CEMIP, CHAC1, CHI3L1, CHST2, CLASRP, CLCN7, CLDN3, CLIC3,
CLIP2, CNOT3, COL6A3, COL9A2, CRABP1, CRABP2, CTNND1, CTSD, CX3CL1, CXCL13, CYP27B1, DDAH1, DEF8, DEFA4, DGKZ, DSP, ECM1, EDN1, EFHD1, EN1, EXOSC4, EXT1, FABP1, FOLR1, FSD1,
FXYD5, FZD2, GABRP, GADD45A, GALNT6, GDPD3, GJA1, GNAS, GRINA, GSTA1, HIP1R, HK2, HMGCS2, HMOX1, HOMER3, HSD11B2, HSF1, HSPA1A, HSPA6, HSPB1, HTRA1, HYOU1, IER5, IGFBP4, INA,
IPO13, ITGB7, JCHAIN, KANK1, KCNK12, KDM5C, KDM6A, KRT17, LEFTY1, LGALS4, LRRC19, MAGEA12, MAGEA3, MAGEA6, MAMLD1, MAP1LC3B, MAP7, MARCKS, MBD2, MICAL2, MINK1, MMP1, MMP9, MOK, MS4A1,
MT1E, MT1F, MT1G, MT1H, MT1HL1, MT1X, MT2A, MUC2, MYB, MYBL1, MZB1, NDRG1, NDUFS7, NECTIN3, NFATC4, NOTCH1, NOX1, NPTX1, NRXN2, NUDT9, OLFM4, OSBPL10, P2RX5, PALM, PARM1,
PAX5, PBLD, PCK1, PCSK1, PCSK1N, PDLIM1, PEG10, PIGR, PLEKHM1, PLIN2, PLK1, PLS3, PLXNA1, POSTN, POU2AF1, PRKX, PRRC2A, PTK2B, PTX3, PXDC1, RBM34, RCAN1, REG1A, RELB, RFTN1,
RGS16, RGS4, RND3, RRAGA, RRAGC, RRBP1, S100A8, SAFB, SCG5, SCGB1D2, SCGB2A1, SCN3A, SCPEP1, SEMA5A, SERPINA1, SERPINB2, SERPINB5, SF3A2, SGCE, SGK1, SH2B2, SHB, SLC38A1, SLC39A8, SLC5A6,
SMAD7, SMC1A, SMURF2, SNAI2, SNX7, SOCS2, SPIB, SPINK1, SPINK4, STC2, SUPV3L1, SWAP70, TCF7L1, TCL1A, TCTA, TENT4A, TFPI2, TGFB1, TIMM22, TMEM158, TMEM176A, TMEM176B, TMEM243, TNFRSF11B, TNFRSF17,
TP53I3, TPBG, TSPAN12, UGT8, UPP1, VAC14, VAMP1, VDR, VPREB3, VTCN1, WASL, WDR7, WNT5B, XPNPEP1, XYLT1, ZG16, ZIC1, ZNF580, ZNF91

Down-regulated or lower (246):
A2M, ABCC4, ABCG2, ACACA, ACSL1, ACTA2, ACTG2, ADO, AGTPBP1, AHR, AKAP12, AKAP8, AKR1B10, ALDH1A2, ALDH1A3, ALDH3A1, ANOS1, AOC3, APOC2, AR, ASAP1, ASH2L, ASPH, ASPN, ATP1A2,
BAG2, BCHE, BST2, C1QTNF3, C1R, C1S, C3, CALML5, CCL13, CD14, CD2, CD302, CD46, CD93, CD99, CDH5, CDK6, CES1, CFH, CH25H, CHEK2, CHRDL1, CLU, CNN1, CNPY3,
COL14A1, COL15A1, COL21A1, COL4A5, COL4A6, COLEC12, COPS7A, COQ8A, CRIP1, CSGALNACT1, CSRP3, CTSH, DCTN4, DDX3Y, DEFB1, DEGS1, DES, DHRS3, DMAC2L, DMXL1, DPYSL3, ECI2, EEF1A2, EGR2, EGR3,
EIF1AY, ELOVL5, ENSA, F13A1, FADS1, FADS2, FBLN1, FBXO11, FCER1A, FCGR2A, FCGR2C, FEZ1, FIS1, FOSL2, FYB1, GIMAP4, GIMAP5, GPC3, GPR183, GPX3, GSR, GSTA4, GSTT1, HAL, HMGCS1,
HOMER2, HOPX, HOXA5, HSD11B1, HSPB8, IFI44L, IMPA2, IRS2, ITGB3, ITM2A, KANK2, KAT7, KDM5D, KIAA0232, KLHL23, KLK8, LAGE3, LAMA4, LAMC1, LAMP2, LIMCH1, LIPA, LPP, LY6D, MAF,
MAOB, MB, METRN, MFAP4, MGP, MLF1, MOCOS, MOXD1, MS4A4A, MS4A6A, MSMB, MX1, MX2, MXRA5, MYBPC1, MYH11, MYH2, MYL1, NCAPD3, NID1, NIPSNAP2, NKX3-1, NPL, NR4A2, OAS1,
OLFM1, PALMD, PCGF2, PCSK5, PCTP, PDE4B, PDGFRL, PDLIM3, PER1, PER2, PER3, PGC, PGD, PIP, PLAT, PLCB1, PLN, PMP22, PSMD10, PTGES, PTGIS, PTN, PTPRZ1, RAB4A, RAMP1,
RAPGEF2, RARRES1, RARRES2, RASSF2, RBBP4, RBP1, RGCC, RGS5, RLN1, RPS4Y1, RXYLT1, SACS, SCML1, SELENOP, SELENOW, SERPINB3, SERPINB4, SERPINB6, SERPINB9, SERPINF1, SFN, SFTPB, SGMS1, SHTN1, SIK1,
SLIT2, SLURP1, SMPX, SNX10, SORBS1, SPARC, SPARCL1, SPON1, SPON2, SPP1, SPRED2, SPRY1, STAT3, STAT5B, STOM, SVIL, SYBU, SYNM, TAF9B, TBL1X, TFAP2C, TGFBI, TGM2, TMC5, TMEM100,
TMEM204, TMEM255A, TMX4, TNNC2, TPM2, TPM3, TPPP3, TSPAN8, TTN, TXLNA, TYRP1, ULK2, USP9Y, VCAN, WSB2, WWTR1, XPO7, YBX3, ZBTB18, ZEB1, ZSCAN31

Gene set: JAK2
